GATA2 Ch-CRPC (ARCaPM-DR culture(AR+)) Knockdown GSE58966
Homo sapiens, Enrichr library RNA-Seq Disease Gene and Drug Signatures from GEO

Study: GSE58966
Set type: genes differentially expressed between conditions of a GEO RNA-seq study
Resource: http://www.ncbi.nlm.nih.gov/geo/

Up-regulated or higher (496):
ABCB1, ABCC2, ABCC4, AC010970, AC013461, ACE2, ACSL5, ACTR2, ACVR2B, ADAM22, ADAM9, ADAMTS9, ADGRG6, ADIPOR2, ADM, AIDA, AKR1C3, ALCAM, ANKRD12, ANKRD52, ANLN, ANXA1, AP000769, AP3B1, APLP2,
APP, APPBP2, ARF3, ARHGDIA, ARID3A, ARL1, ARL6IP1, ARRDC3, ASAH1, ASB5, ASPH, ATF4, ATF6, ATF7IP, ATG12, ATP1B1, ATP8B1, ATP9A, ATXN10, AVL9, B2M, B4GALT4, BANF1, BCHE, BIVM,
BIVM-ERCC5, BMP5, BOD1, BRWD1, BRWD3, BTF3L4, BUB3, C1GALT1, C2CD3, C6orf120, CALM2, CALU, CAMK2D, CANX, CAPZA1, CASK, CAV1, CAV2, CCDC80, CCND2, CCNL2, CD164, CD59, CDC42, CDC42BPA,
CDC50A, CDKN1B, CEP170, CFL2, CFLAR, CHD2, CHPF, CIRBP, CIT, CITED2, CLDN1, CLIP4, CLTC, CLTRN, CNDP2, CNOT7, COBLL1, COL3A1, COL5A2, COL6A1, COPB1, COPS2, COPZ1, CRIM1, CRK,
CUEDC1, CUX1, CYP24A1, CYP27A1, CYP3A5, CYRIB, DCAF6, DDX17, DDX18, DDX3X, DDX3Y, DENND6A, DERL1, DGKH, DHX8, DICER1, DKK1, DNAJA1, DOCK10, DPY19L1, DPYD, DPYSL3, DSG2, DST, DYNC1H1,
EBNA1BP2, EFR3A, EGFR, EHBP1, EIF3B, EIF4A2, EIF5B, ELOVL7, ERAP1, ERLIN2, ERO1B, ESYT2, ETV1, FAM217B, FAM91A1, FAT1, FEZ2, FGF2, FKBP14, FKBP1A, FSCN1, FSTL5, FTH1, FYTTD1, G3BP2,
GABPA, GALNT7, GARS1, GATC, GCLM, GLS, GLUD1, GMFB, GNAI1, GNG11, GNPTAB, GOPC, GPBP1, GPRC5B, GRN, GSE1, GULP1, GXYLT1, H2AZ2, H3-3A, HABP4, HIPK3, HKDC1, HMGA2, HMGCS1,
HMGN3, HMOX1, HPGD, HSP90AA1, HSP90B1, HSPA5, IARS1, IGFBP7, IKZF2, IL13RA2, IL6ST, IREB2, ITGA1, ITGA2, ITGA6, ITGAV, ITGB1, ITPRID2, JKAMP, JMJD1C, JPT1, KATNAL1, KHNYN, KITLG, KLHDC10,
KLHL9, KMT2C, KMT2D, KPNA5, KRT80, L1CAM, LAMA5, LAMB1, LAMC1, LAMC2, LAPTM4A, LARP4, LCA5, LCOR, LHFPL2, LHFPL6, LIPA, LIPH, LNPEP, LRP8, LRRK1, MAGT1, MAP1LC3B, MAP3K9, MAPKAP1,
MARS1, MATCAP2, MBTPS1, MCFD2, MCL1, MET, MGAT4C, MICAL2, MLEC, MLLT6, MMP1, MMP10, MOB1A, MPC2, MT-ATP6, MT-CO1, MT-CO2, MT-CO3, MT-CYB, MT-ND1, MT-ND2, MT-ND3, MT-ND4, MT-ND4L, MT-ND5,
MT-ND6, MTATP6P1, MTRNR2L1, MTRNR2L12, MTRNR2L8, MYCT1, MYH15, MYL12A, MYL12B, NABP1, NAP1L1, NAV3, NCOA3, NDFIP2, NEDD4, NEGR1, NF1, NFAT5, NGRN, NLGN1, NPEPPS, NPNT, NQO1, NRAS, NRP1,
NT5E, NTN1, NTN4, NUCKS1, NUCLEOLIN, NUFIP2, NUS1, OGFRL1, OS9, OXCT1, P4HB, PAWR, PAX6, PCLO, PCNP, PDGFC, PDIA4, PDZD8, PEG10, PERP, PFKFB3, PHACTR2, PHIP, PHTF2, PICALM,
PIGT, PIKFYVE, PIP4K2B, PLBD2, PLCB1, PLCB4, PLEKHA1, PLK2, PLS1, PLS3, PM20D2, PNRC2, POGLUT2, POGLUT3, PON2, POSTN, PPFIBP1, PPM1H, PPME1, PPP1CB, PPP1CC, PPP1R3B, PPP2R5E, PPP3CA, PPP4R1,
PREPL, PRKCSH, PROS1, PRRC2C, PRSS23, PSAP, PSAT1, PSG1, PSG9, PTAR1, PTBP3, PTPN13, PTPN14, PTPN3, PTPRF, PURA, PURB, RAB14, RAB2A, RAB3B, RAB7A, RASA1, RASAL2, RASSF8, RBFOX2,
RBM20, RBM3, RBM39, RBMS2, RCC2, RDH10, REEP3, RFK, RHOB, RIF1, RIT1, RNF38, RPL15, RPL34, RPL4, RPL9, RPL9P8, RPS27A, RTN4, RYR3, S100A10, SAMD5, SAMHD1, SBNO1, SCAF11,
SCAMP1, SCN9A, SCRN1, SECISBP2L, SEH1L, SEL1L, SEMA3A, SEMA3C, SERINC1, SERTAD2, SETD5, SFXN1, SH3BGRL2, SLC16A7, SLC17A3, SLC25A30, SLC2A3, SLC30A5, SLC31A1, SLC36A1, SLC38A2, SLC38A4, SLC39A9, SLC3A1, SLC3A2,
SLC48A1, SLC4A7, SLC7A11, SLC7A5, SLF2, SLK, SMAD5, SMAP1, SOCS4, SOX4, SPCS3, SPOPL, SPP1, SPPL2A, SRGN, STAG2, STARD4, STAU2, STC2, STMN1, SUDS3, SUSD1, SYNE1, SYNE2, SYNJ2BP,
TAF15, TARS1, TBL1XR1, TES, TFAM, TFPI, TFRC, TGFB2, THBS1, THOC2, TJP1, TKT, TLE4, TM4SF4, TMEM167A, TMEM59, TMEM65, TMPO, TMSB4X, TMX1, TNS3, TOMM20, TP53INP2, TPM1, TPT1,
TRAM1, TRANK1, TRIM16L, TRIM2, TRIM44, TRIM56, TRIO, TRMT112, TSEN15, TUBA1A, TUBA1B, TXNIP, TXNRD1, UAP1, UBE2H, UBE2V1, UFM1, UGCG, UHMK1, USP25, USP47, UTRN, VAMP7, VCL, VGF,
VIT, VMP1, VPS13C, VPS36, VPS41, WDR36, WNK1, WSB1, WWTR1, XIAP, YAP1, YBX1, YWHAE, ZBED2, ZBTB18, ZBTB44, ZC3H11A, ZFAND5, ZHX1, ZNF827, ZNHIT6

Down-regulated or lower (496):
EIF3C, HLA-A, USP10, FUS, ZYX, CLIP2, VAPA, PSMD2, PPRC1, TTYH3, MCM4, HMGA1, CELSR1, ESYT1, PALM2AKAP2, RHOA, NFKBIA, MSN, TMEM245, HNRNPL, DFFA, RPL35, SERPINB9, RPL27, SRRM2,
ENAH, RTN3, ARL4C, SAMD4B, NOLC1, MMP24, PTTG1IP, PPP2R1A, LARP1, GDI2, ABCA2, HDAC1, RPL7A, POLR2A, COL18A1, DUSP3, SPTBN1, SAPCD2, SMC1A, INTS1, EFCAB14, RPS17, TIMP2, RPL14, CTSB,
TLE5, SIN3A, AHCY, NCEH1, PTBP1, PSMA7, DNMT1, YWHAH, HCFC1, UACA, EIF2S3, ITPR3, SRPK2, RMND5A, PATL1, C5orf24, SF3B1, SSR3, TXNDC5, FOXK2, SLC25A43, HLA-E, LTBP3, HNRNPA1, PLXNA1,
RPS11, CPT1A, OGA, FBXO21, CDK12, PGAM1, EIF4A1, CHD3, STX1A, NIBAN2, DCAF7, MTCL2, RPL12, PTMA, SNX9, ANPEP, AFF4, PXN, CCT6A, PABPC4, EIF3A, ZFP91, SMC4, SMG1, KLF6,
DLD, OLR1, KHSRP, GLO1, TNPO1, RPS2P5, RPL29, NCAPD2, RIPOR1, SHC1, FKBP4, JUN, STAT3, REPIN1, COLGALT1, MAN2A1, RPLP0, WDR45B, UBXN7, PRRC2A, HNRNPD, PTPRS, RPL23, CENPF, FLII,
MT2A, RPL10A, FLNA, ANXA2, CALM3, M6PR, ADCY3, PKD1, PKM, AP2B1, ITCH, PPA1, NPC1, TPX2, FOSL1, ITGB4, CBX5, ATP2C1, BAZ2A, VOPP1, STMN3, VIM, RPS20, H1-0, GPI,
CLSTN1, CCT7, KDM3B, PRKD3, RAI14, NONO, HNRNPC, PHF3, ACLY, SLC39A14, CYFIP1, PYGL, YWHAQ, SPATS2L, MDK, AP3D1, RPS19, SRSF1, UBE2S, TAPBP, KPNB1, DDX46, SPTAN1, ACADVL, PAICS,
CDCP1, STT3B, NACC2, MGAT5, QSOX1, PRPS2, DDHD2, TUBA1C, INF2, UBASH3B, SLCO4A1, LGALS1, SEC23A, RPL8, OAS3, LASP1, ETF1, CBX6, PIEZO1, HSPD1, TNFRSF10B, MACROH2A1, TAGLN2, CS, UHRF1,
UBA1, RPL10, EPHA2, PDS5A, FGFR1, FBL, PRKAA1, RAN, SIPA1L3, EIF4A3, EIF4H, ARHGAP11A, HSPB1, EEF1G, DPP9, ENO1, RPL41, PRRC2B, ALPK2, CDC42BPB, RPL37, NME2, HDLBP, PPM1G, PMEPA1,
PGK1, SF3B3, LRP11, PLEC, IGF2BP2, HSP90AB1, MTHFD1, FAM120A, ADAR, HMGB1, SET, UBE2K, NUDT3, HK2, XKR7, ILF3, PDXK, FASN, ANKRD11, DSP, NET1, EEF2, IL13RA1, RACK1, IDS,
ST6GALNAC6, BCL9L, CYC1, PARK7, IRAK1, AKAP12, PRKDC, MAP4, RPL28, PLAU, EML4, ECE1, EIF4G1, CMTM4, INCENP, ARHGEF12, PAK4, CCND1, NPM1, TRIM25, RPL3, COL6A3, HNRNPK, MAST2, RPSA,
RPL13A, MTMR12, SF3B2, FARP1, CAD, RPS18, UBE2Z, ANKFY1, EREG, HMGN1, EIF4B, COTL1, B4GALT5, MYOF, IMPDH2, ARHGAP35, ASAP2, SYNJ2, CCNB1, HAS3, UQCRC2, SPAG9, TEAD1, SH3BP5L, TMED2,
CBX1, ZFP36L1, ACTN4, STK40, EIF4G2, MYO5A, NEDD4L, CKAP2, RRP1B, XRCC6, FKBP9, UBC, IPO7, BZW1, RPS6, TACC1, TCAF1, LRRFIP1, UBB, RPL7, ADAM19, PRPF8, CDK6, DNMBP, ZNF664,
SMC3, ANP32B, GNB1, DCBLD2, RPL5, LAPTM4B, HNRNPA2B1, PAFAH1B2, HSPG2, MED1, NAV2, ABCF1, ITGB5, NEMP1, GNG12, BLTP2, AHNAK, TCOF1, TBC1D16, FTL, HELZ2, SOX9, TPI1, LMAN1, IGF2,
OPTN, SCD, PLIN3, MKI67, ECPAS, DSE, GCN1, EPRS1, HDGF, EIF5, MYO1C, VASP, RPS4X, RPS8, PFN1, SLC38A1, PPIA, GPR107, HNRNPU, HSPH1, BSG, RAB1A, ITPRIPL2, MARCKS, ACTB,
NCOR2, CFL1, PLXNB2, CALR, MCM7, NAV1, SLC6A6, IPO5, SEC16A, GNS, NOC2L, TUBB6, TGM2, GTF3C4, YWHAZ, CAP1, CCT5, SERPINE1, KRT8, KRT18, TPM3, CLIC1, BASP1, ACTN1, PTPRJ,
TPM4, ZNF217, NFKB2, POLE, SSRP1, PLEKHA2, SPTBN2, CCN1, LDHB, PTPN11, RPS2, SMARCC1, EPB41L2, TUBB, BHLHE40, IGFBP6, TYMS, SLC12A7, CSDE1, SLC25A6, RPL26, CNOT1, NSUN2, SLC44A2, EIF3H,
LDHA, BRD3, EIF1AX, AGRN, GAPDH, RPLP1, CCT4, CD44, CKAP5, KIAA1549L, MYBL2, PABPC1, UBQLN1, ETS1, BCAR1, CSNK1A1, RPS23, HMGB2, LPCAT1, CAPN2, SSH1, HSPA8, KTN1, RPL18A, PFKP,
RALBP1, VDAC1, SAE1, HNRNPA3, PHLDA1, UBE2D3, POLR2E, ZFR, SURF4, G3BP1, CNBP, PCDH1, SDHA, MTCL1, DIAPH1, AGPAT3, TNRC18, NBPF9, ALDOA, MAPRE1, TNIP1, MYC, PLCB3, HNRNPH1, STXBP1,
PFKL, SERBP1, ZBTB38, CAVIN1, SPEN, GALNT2, CELF1, TGFBR1, KIRREL1, SELENON, SMARCC2, NBR1, PPP1R18, ACTG1, RRM2B, KCTD20, MYH9, RPS14, CCDC47, BUD23, LMNB2
